serotonin-4673
Homo sapiens, Harmonizome dataset CMAP Signatures of Differentially Expressed Genes for Small Molecules

Set type: small molecule perturbation
Association: gene-small molecule associations by differential expression of gene following small molecule perturbation
Measurement: gene expression by microarray

Increased expression (99):
MAPK3, LRRFIP1, TLR2, PCDHB3, MYO9B, FZR1, KCNS1, MAP3K1, DGCR5, ESRRG, IL2, DOCK6, SPAG7, COMMD4, LRCH4, NSD2, TXNRD3, IGHG1, RB1, SUGP1, CNNM2, YIPF2, PRDM2, AAGAB, TFAP2C,
CHI3L2, HAP1, PLPPR4, XDH, GNRH1, KDM6B, TNFAIP3, MVB12B, FRS3, ADRB1, BTF3P11, CRKL, RBMS3, PDGFA, SEMG2, ADGRB2, AIRE, ST7L, PAK1, CRP, GNG7, SYMPK, WNT3, FDPS, RAD52,
CASP8, SELL, C1orf159, PATZ1, TYMS, MAP1B, LGALS8, PLEK, NOTCH2, RAB31, KCTD13, TLE4, CADM4, PYHIN1, STX7, TLK1, ZNF34, SLC16A7, HROB, PPP1R37, B9D1, NCAM1, CXCR4, RGS12, PSD4,
CTNS, TBC1D2B, OGFOD2, CDH8, BTRC, LYVE1, PCYT1A, TJP3, MVD, OAZ3, NEK9, ELAVL3, GDPD3, CLTB, ABCG1, HEATR6, NF1, COL4A6, CD79B, DGKA, PRAMEF11, CSF1, UTP14A, RMND5A

Decreased expression (96):
- PCDH12 (protocadherin 12)
- NLGN1 (neuroligin 1)
- DNM3 (dynamin 3)
- GNAZ (G protein subunit alpha z)
- H2BC15 (H2B clustered histone 15)
- ALOX12P2 (arachidonate 12-lipoxygenase pseudogene 2)
- TADA2A (transcriptional adaptor 2A)
- MTHFSD (methenyltetrahydrofolate synthetase domain containing)
- PPFIA4 (PPFI scaffold protein A4)
- CLDN1 (claudin 1)
- SPATA1 (spermatogenesis associated 1)
- CAMKMT (calmodulin-lysine N-methyltransferase)
- TMEM53 (transmembrane protein 53)
- SCN9A (sodium voltage-gated channel alpha subunit 9)
- SLC68A1 (solute carrier family 68 member 1)
- TUBA4B (tubulin alpha 4b)
- TIGD6 (tigger transposable element derived 6)
- FMO4 (flavin containing dimethylaniline monoxygenase 4)
- MGP (matrix Gla protein)
- STEAP4 (STEAP4 metalloreductase)
- TRAPPC14 (trafficking protein particle complex subunit 14)
- WNT10B (Wnt family member 10B)
- KDM5C (lysine demethylase 5C)
- MPP3 (MAGUK p55 scaffold protein 3)
- CDKL3 (cyclin dependent kinase like 3)
- H1-3 (H1.3 linker histone, cluster member)
- PLCXD1 (phosphatidylinositol specific phospholipase C X domain containing 1)
- MCMBP (minichromosome maintenance complex binding protein)
- CLBA1 (clathrin binding box of aftiphilin containing 1)
- GABRA2 (gamma-aminobutyric acid type A receptor subunit alpha2)
- ANXA2P1 (annexin A2 pseudogene 1)
- LTC4S (leukotriene C4 synthase)
- MRPL52 (mitochondrial ribosomal protein L52)
- NID2 (nidogen 2)
- FAM110B (family with sequence similarity 110 member B)
- CHML (CHM like Rab escort protein)
- CYP2R1 (cytochrome P450 family 2 subfamily R member 1)
- SPRYD7 (SPRY domain containing 7)
- PLCG2 (phospholipase C gamma 2)
- NDE1 (nudE neurodevelopment protein 1)
- LOC257152
- PDE6C (phosphodiesterase 6C)
- B3GALT4 (beta-1,3-galactosyltransferase 4)
- HOXA7 (homeobox A7)
- LRRK1 (leucine rich repeat kinase 1)
- EYA4 (EYA transcriptional coactivator and phosphatase 4)
- SLC5A2 (solute carrier family 5 member 2)
- RIBC2 (RIB43A domain with coiled-coils 2)
- EFNA3 (ephrin A3)
- BIRC3 (baculoviral IAP repeat containing 3)
- TFAP4 (transcription factor AP-4)
- AFAP1 (actin filament associated protein 1)
- MRM1 (mitochondrial rRNA methyltransferase 1)
- METTL16 (methyltransferase 16, RNA N6-adenosine)
- LYPD3 (LY6/PLAUR domain containing 3)
- A4GALT (alpha 1,4-galactosyltransferase (P1PK blood group))
- ARRB2 (arrestin beta 2)
- PRR14L (proline rich 14 like)
- KIFC1 (kinesin family member C1)
- H3C11 (H3 clustered histone 11)
- KCNA5 (potassium voltage-gated channel subfamily A member 5)
- KRT20 (keratin 20)
- CCNA1 (cyclin A1)
- PADI1 (peptidyl arginine deiminase 1)
- ADAM2 (ADAM metallopeptidase domain 2)
- ARMCX4 (armadillo repeat containing X-linked 4)
- DDX6 (DEAD-box helicase 6)
- PARM1 (prostate androgen-regulated mucin-like protein 1)
- SUGCT (succinyl-CoA:glutarate-CoA transferase)
- HOXC8 (homeobox C8)
- DNAJC28 (DnaJ heat shock protein family (Hsp40) member C28)
- MAST3 (microtubule associated serine/threonine kinase 3)
- GLDC (glycine decarboxylase)
- ZNF8 (zinc finger protein 8)
- KLHL25 (kelch like family member 25)
- C22orf46P (chromosome 22 open reading frame 46, pseudogene)
- RNF39 (ring finger protein 39)
- PDE6B (phosphodiesterase 6B)
- CIDEB (cell death inducing DFFA like effector b)
- LHPP (phospholysine phosphohistidine inorganic pyrophosphate phosphatase)
- ZNF671 (zinc finger protein 671)
- CPNE7 (copine 7)
- AGMAT (agmatinase (putative))
- CD101 (CD101 molecule)
- SLC9A2 (solute carrier family 9 member A2)
- GNG3 (G protein subunit gamma 3)
- NCS1 (neuronal calcium sensor 1)
- TTLL1 (TTL family tubulin polyglutamylase complex subunit L1)
- H2AC15 (H2A clustered histone 15)
- FKBP10 (FKBP prolyl isomerase 10)
- SAMD9 (sterile alpha motif domain containing 9)
- SYNGR3 (synaptogyrin 3)
- DDN (dendrin)
- ADAM23 (ADAM metallopeptidase domain 23)
- CA11 (carbonic anhydrase 11 (inactive))
- AOC2 (amine oxidase copper containing 2)
